Organism: Mus musculus
Source: LncRNA2Target, expression changes after lncRNA knockdown or overexpression

Genes that go up (2090):
2900016J10Rik, Bdkrb2, Il1rap, A130019P10Rik, Mbd3l1, Or56b1, Pf4, Il36a, Anxa9, Egfbp2, Lta, 1700024J04Rik, Tnfrsf1b, Tmprss2, Ang4, Spata18, Lhx5, Clvs2, 2310079G19Rik, Zfp422, D630045J12Rik, Krabd3, Reg3g, Lipc, Foxf1,
Fgl2, Grb10, Riiad1, Tspyl1, Bmi1, Fut10, Cep295nl, Eif1b, Duox1, Layn, Tbc1d4, S100a8, Plppr4, Osr2, Scube1, Tor4a, Krtap6-7, Epgn, Sertad4, Gdf7, Gbp4, Irs1, A130022F02Rik, 1810027L02Rik, Itgb5,
Zfp189, Syne3, 1700120K04Rik, Lama2, Mypop, Lcn2, Trpc1, Mims1, Msr1, Slc25a27, Nt5c1b, Carmil1, AW112010, Myrf, Acp3, 2310001K24Rik, Gm17014, Tsc22d3, 2810474C18Rik, Lnpep, 1700016G22Rik, Timm8b, Pfn2, Cnga2, Vmn1r211,
Casp7, Fcgr3, Cdh5, Tub, St8sia4, Gja1, Majin, 5730453C05Rik, Ltf, Ybx2, Bmp2, Lamtor5, Ebf1, Zfp59, Abhd14b, Cyp2f2, Gjb1, Fcgr4, Lcp1, 1500004A13Rik, Ifi203, Cux2, Cbr1, Svs6, 1700019M22Rik,
Slc36a1, Chst2, Crebrf, Emc7, Dnai3, Myoz1, Taf4b, Mgam, Ceacam12, Olfr43, Col10a1, Actn4, Pcdhga7, Frmd3, Baalc, Marco, Acsm5, Cyp2b23, 1110003F10Rik, Fyb1, C1rb, Hoxa2, Impdh1, Or13p3, Mpeg1,
Gtf2h2, Rasgrf2, E330018M18Rik, Rpe65, Gpr141b, Fancd2os, Nkx1-2, Slc23a3, 5830405M20Rik, Tram1, Nudt11, Jag1, Spmap2, Fabp1, Hspa1l, Cfap91, F13a1, Chrna2, Gsx2, Tmem37, Cmah, Add2, Rsph14, Hmx2, A830018L16Rik,
4930500F04Rik, Tac2, Crls1, Zfand4, Wap, Igfn1, Tyms, Irf5, Slc12a3, Khdrbs3, Rspo3, Plcxd2, Or1e31, Pdc, Pou2f3, Ttc19, Wfdc1, Prss22, Zfp972, Tial1, Havcr1, Gnb1l, Atp8a2, Mss51, Mfap5,
Rims4, Ildr2, Fabp9, 5830428M24Rik, Serpinc1, Pou2af1, Ankrd61, Pwp1, Ica1l, Adhfe1, Rnf227, Rftn2, 9430099H24Rik, Or5t16, Scd3, Or1e21, Pfkfb2, Synpr, Ovgp1, Cebpa, Macroh2a3, Ifitm6, Shoc2, Akr1c19, Dnah10,
Hoxb13, Sart3, Cd4, Cyria, Tekt5, Sox5, Serpina10, Tmem190, Abhd15, Fbxl20, Prb1b, Bace2, Lhx2, Orm3, 9130002K18Rik, Tspyl5, Or9m1b, Gkn3, Mttp, Tchhl1, Slc36a3, Slc24a4, Peli3, Rfx4, D230038C21,
Tff1, Or5b98, Trim29, 9430047G12Rik, Gemin8, Epsti1, Ube2ql1, Per3, Kcnt1, Nat2, Scara5, Crispld1, Cyp1a1, Or1j21, Dusp4, Nlrp5, Klhl26, Selenom, Cldn34b2, Scgb3a2, Krtap13-20, Abca5, Cd300c2, Slc6a13, F11,
Acot11, Cacna1c, Pramel39-ps, Fgf14, Slc15a2, Rbm15, Foxb1, Nr1i3, Traf4, Pde11a, Gas2l1, Hpgd, Galnt13, Gc, 5330411O13Rik, Or3a1, Hapln4, Kdm5c, Tex36, Aldh1l2, Dynlrb2, Clcnkb, Agr2, Plppr2, Zfp239,
Ubfd1, Zp1, Hao1, Kcnd1, Ece2, Igfbp5, Mrpl11, Slc24a3, Abca8b, Or51a43, Eda, Det1, Grap, Cox6a2, C130057N11Rik, Elmo1, Mtmr4, Or1j17, Kcnq1, Shank3, Vamp7, Icos, Insrr, Alyreffm1, Gltd3,
Pou3f2, Tmem74, Upb1, Rspo4, Spata31g1, Ovca2, Slc16a12, Hmx1, Col13a1, Adcy2, Defb22, Ppp4r1l-ps, Mir124a-1hg, Gpihbp1, Rfng, Ceacam5, Fbxw11, Ccdc71l, Nipal2, Gpr146, Stab1, Lrmda, Siglecg, E130118H10Rik, Lrp6,
Prl8a8, Tlr5, Hoxd1, Lpin2, 2900026A02Rik, 4930570B17Rik, Cxcr6, Lin7b, Or51f23b, Or2y1g, B3gnt3, Clec2i, Plac1, 1700010B13Rik, Tgm5, Yipf7, Or3a1b, Baiap2l1, Phxr1, Krtap8-1, Ambn, Oprk1, Fxyd7, Gm9757, Rap2b,
Tbc1d24, Tox, Tnfaip6, Scel, Panx1, Or10ak16, Robo3, Rapsn, Inhbe, Ywhag, Rab5b, Irf7, Gm8179, Dlat, Drd3, Gramd1c, Foxi2, Prcc, Slc68a2, Clec4d, Prl7d1, Antxrl, Or6b3, Dnah17, BB085087,
Ednrb, Tpbg, Avpr1a, Sprr1b, Arap1, Aspa, Krt34, 1700049E17Rik1, Trdn, Dusp21, Mtag2, Lilrb4a, 1700012B07Rik, 9430034F23Rik, Or2ad1, Pcyox1, D730050B12Rik, Cryaa, Nr2f6, Dcc, Actbl2, Fam3b, Tha1, Gprasp1, Hrh4,
Nkg7, Alox8, Ttc39d, Rnf169, Klk15, 1810010H24Rik, 1810062G17Rik, Cbx8, Il17f, Sh2d2a, Ugt2b37, Tcrb-J, 4931402G19Rik, Mug2, Pik3cg, Kir3dl2, Or2ag15, Serpinb9e, Dpep1, Clec11a, Pja1, Cacna2d3, Rasgrp1, Gdap1l1, Lipf,
Cpa6, 6330407A03Rik, Nherf4, Unc79, Slc14a1, Spin2c, 4933427E11Rik, Ssh3, Pom121, Tifa, Pde10a, Slc2a12, Arhgap15, Otof, Gpr173, Semp2l1, Or4n4, Ro60, Rab38, Xlr3c, Wnk4, Armcx2, Homez, Gpr157, Rcbtb1,
Cd177, Drc7, 9630003H22Rik, Itga10, Slc4a1, Cys1, Acot3, Ly6c2, Col22a1, Rem2, Or5t7, 4930513O06Rik, Stfa3, Ms4a4d, Tdo2, Prss39, Slc33a1, Pcdh17, Klb, Slc22a6, Fbxo4, Or13c7, S100a3, Enam, Aox1,
Tsku, Gbp8, Apob, Icam2, Or1j18, Gm20747, Zfyve28, Ptpro, 2010308F09Rik, Ankmy1, Spata1, Or2ah1, Gm5134, Maml2, Tnfrsf18, Nmu, Clmn, Hoxa13, Katnal2, Lgals4, Asic2, Fscn2, Adh7, Cd247, Hoxb5,
Tram1l1, Or6c74, 9130401M01Rik, Vsir, Isl2, 4933402J07Rik, Mical2, Cpne7, Asb14, Tbc1d8b, Ptpn9, Rab37, Or2av9, D030025P21Rik, Gm16707, Cyp4a14, Muc5b, Zfp319, 4930595L18Rik, Daglb, Cyp2b13, Prkch, C530005A16Rik, Atp11c, Alox12e,
Stoml3, Plekhs1, Hoxa5, Vash1, Psen2, Slco1a4, Gp5, Prps2, Mmp21, Oas2, Tsen54, Cers2, Or13a26, Treml1, Ccl20, Tbx10, Fam171a1, Macf1, Smim30, Snora69, Atoh1, Ssxb1, Slc22a4, Rab5if, Nrk,
Itm2a, Dok7, Colec12, Pcf11, Vipr2, Raver2, Oscar, Tceal1, Or4f14b, Tmod1, Rsu1, Lat2, Cep128, BC048507, 4930503E14Rik, Npy2r, Rbm41, Adh6a, Prop1, Or7g16, AF366264, Ncf1, A330106F07Rik, Hcn2, Dbndd1,
Arr3, Clec7a, Igh-VJ558, Zfp639, Flg, Cypt3, Or4x13, Nbeal2, 4933439C10Rik, Il25, Sycp1, 2300002M23Rik, Psg23, Ovch2, Actl11, Serpinb6b, Fam24a, Ramp1, P2ry6, Thap11, Tm4sf4, Ptprz1, Slc28a2, 8430432A02Rik, Adamtsl3,
Ppp1r18os, Cabp5, Capza3, Kcna3, Pllp, Pcbp4, Sfxn4, Bmp5, Inpp4b, Lig3, Spindoc, Wdr95, Fcrl5, Lbh, Cpb2, Aldh8a1, Masp2, Fv1, 3110049I03Rik, Vnn1, Sostdc1, Slc27a1, Slc46a2, Capstert, Or8g27,
Gng8, Gpr83, Idi2, Pigb, Zfp715, Chst4, Or10ag58, Kirrel3, Gab2, Or10j7, Fras1, Kif1c, Pirb, Sobp, Or8k27, St8sia6, Adcy4, Cmbl, Matcap2, Kdm5d, Rnf130, Rtl5, Cst9, Erc2, Pnma2,
Scnn1b, Ctnnd2, Gtf3c1, Mospd1, Dusp6, Tnfrsf8, Or52w1, Pax3, Clec4a2, Nts, Ric1, Or51ah3, Rnf38, C1ql1, Obi1, Lix1, Shc4, Hoxd3, Gata3os, Ltb4r1, Ccbe1, 4930408K08Rik, Mamdc2, Wfikkn1, Pik3r5,
Slc25a34, Ehd3, Dram1, Aanat, Ppp2r2b, Or52z12, Sp6, 5430439C14Rik, Or2b4, Shc3, Tmem63b, Or1j12, Slc22a21, Sgcd, Mrgpra3, Dnah7b, H1f6, Ppargc1a, A730008H23Rik, Hdgfl1, Or11g2, Prdm8, Tdpoz9, Cbfa2t3, Tmem63c,
9130004C02Rik, Rap2a, Zfp251, Pus7l, Adcy8, Fhl4, Agap2, Elf5, Scin, Ptchd3, Ccdc7b, Tbck, Fam181b, Slamf9, Adh1, Eya2, Fbp2, Spo11, Adcyap1r1, Gpc6, 2210016H18Rik, Uxs1, Abtb3, Tmem158, Cdh6,
Itpripl2, Prima1, Itgax, Il20ra, C3, Or52ab4, Magix, Cyp2c55, Kcnh5, Cyp27b1, Arrdc5, A730056A06Rik, Mcoln2, Cbln3, Slain1, Shisa5, Cdc14b, Phlpp1, Or55b4, Chil6, Jazf1, Pdia4, A930004D18Rik, Drd4, Scml4,
Or6c213, Spmip10, Hrh3, 6430548M08Rik, Ercc6, H1f0, Septin8, Plekha6, Il13, Mindy4, Gabrg3, Clcn6, Sash3, Mmp13, Nherf1, Kcnk3, Mir99ahg, Neto2, Cpne6, Disp3, Or4c58, Zxdb, Mhrt, Fa2h, Lamtor1,
Immp1l, Hpca, Sall2, Fcer1g, Cytip, Ankrd33b, 5830453K13Rik, Igfbp1, Elk4, 9130008F23Rik, Or1f12, Gpr88, Uvssa, Or52r1c, Cgas, Cd300lf, Pierce1, Heyl, Clic3, Kcns3, Prr30, Gpc1, Ptprq, Syt1, Ptprh,
Pxt1, 1700018B24Rik, Caly, Rasl12, Alox5, Vmn1r41, Cyp46a1, Chrna10, Rbm15b, Or5ac20, Ano4, Upk2, Zfp696, 5530401A14Rik, Klhl40, Snph, Polr1d, Flna, Nol7, Kcnn3, Hbb-y, Bpifa5, Msh5, Sc5d, Amph,
Zfp862-ps, Or10d5, Gpld1, Ntsr2, Cyp4f18, Doc2b, 4930583I09Rik, Atp6v1e2, Ppfia2, 5930427J20Rik, Rab30, Ankrd48, Srr, Klk1b24, Adam12, Zfp458, Tnfsf12, Ntrk1, Sirpa, Shbg, BC022960, Dnaaf2, Plxna3, 5830490A04Rik, Or13c7c,
Spint4, Sofu1, Fgfr1, Amy1, Or4a15, Spata17, Ldhal6b, Spatc1l, Sytl4, Qng1, Hand1, 1700061I17Rik, Hprt1, B130016D09Rik, B630019K06Rik, Vmn1r56, 6820402I19Rik, Or9r3, Or1j14, B130006D01Rik, Ism1, Lacc1, C3ar1, Lrrc18, Rspo1,
Tmprss6, Tbx18, Kcnj9, Cpne2, Sparcl1, Sgms2, Clec1b, Macc1, Rabgap1l, Eid3, Prss34, Ptrh2, S100b, Siglece, Dbh, Prl7c1, Kcnv1, Apoa5, Npsr1, Shc1, 4930402K13Rik, Vmn1r235, 6030487A22Rik, Cdh10, Hoxb8,
Rce1, Cyp2a12, 4933428M09Rik, Vmn1r172, Loxl4, Cfap141, Lmo1, Tbca, Zkscan8, Fap, Angptl8, Or4c3, Gpr155, Slc9a2, Slc35a2, Myot, Derl1, Ms4a1, Awat2, Hyal3, 4930557B21Rik, Xkr5, Apoc2, A030005K14Rik, Chchd1,
Oosp1, Or9g4b, Ccl24, Ggt5, AU022855, Cd53, Fgf2, Stk25, Arf4, Or2ag20, Dsg3, Chrm3, Cldn17, Camk1, Kctd16, Fut1, E330032C10Rik, Spsb4, 1500010C09Rik, Dcx, Or5d36, Coro6, Il13ra1, Rgs1, Slc2a10,
Or8b50, 8030450B20Rik, Arsb, 9230116L04Rik, 4930562F07Rik, Tspan12, Rbm12b1, Krtap13-22, Terb2, Ikbke, Abcd2, Vmn1r67, Cfap70, Hydin, Or2r2, Slc22a5, Afp, Mrgpra4, Jph1, Brwd3, Lsr, Or8b1d, 4633401B06Rik, Zfp316, Trgv2,
Ms4a7, Sycp2, Fam13a, Lce1i, Mir9-3hg, Or2b28, Or9s15, Rhoh, Asphd2, Or4c35, Gm5577, Peds1, Phlda3, Gm4532, Foxk2, Traf3ip3, Tex35, Adam1a, Or8b4, Foxf2, Or5m10b, Or4f6, Acox2, Gbgt1, Rxylt1,
Srpx2, D17H6S53E, Nfatc2, Rcvrn, Slfn2, Dusp15, Adam6b, Itpripl1, Rtn4rl2, Ptgir, Hfe, 1700125G22Rik, Grid1, Or6c88, Meox1, C1qb, Xkr8, 4930519F16Rik, Or4c103, Tespa1, Csta1, Ndufa8, Zp3r, Aif1, Serpinb1c,
Angptl7, Cacna1d, 1700019A02Rik, Glipr1l1, H2bc21, Acr, Mcub, Sema4b, Cd80, Adra1a, Hbb-bh1, Semp2l2b, Syn2, Klrc3, Mpzl3, Serpina12, Pspn, Lpxn, Lipe, Or4d10c, Rbm44, Ankrd50, Vwa5a, Sult3a1, 5430434G16Rik,
Tesk1, Ddit4l, Ifi27l2b, Adgra3, Atxn1, Enho, Capn15, Lbp, Prkcq, Or10q12, Tmprss4, Entpd1, 1700016B15Rik, Ccl4, Retn, Zfp386, Usf3, Or7c70, A930010G16Rik, Dmkn, Fyn, Scg2, Tmtc3, Rgs5, Mat1a,
Agr3, Or5b102, Perm1, Naip1, Rarb, Slco1c1, Cdkl1, Zscan30, Krtap1-5, Kcnj8, Upp1, Prph2, Chdh, Wdr35, Or2at1, Gpr137c, 4930453L07Rik, Rimkla, Pcp4, Pdcd1, Tcstv1a, 9530002B09Rik, Cbx2, Snx12, Cpox,
Lrrc8c, Pign, Tmem128, Pnma8a, Defb11, Nipal4, Ly6d, Trib2, Hgsnat, Slc1a3, Ly6i, Dlc1, Or5p68, Endou, 1700013H16Rik, Tyrobp, Pla2g12b, Sycp1-ps1, Muc1, Tspan31, Gm20758, Gdpd2, Hspa12b, Erfe, Mir100hg,
Nat8l, Adgre1, Chil3, Cfap157, Ttbk1, Pax2, Ccdc175, Or8g2b, 4933413I22Rik, Gm29679, Or7d9, Plek, Or10p21, Klre1, Lemd3, Ms4a3, Ceacam19, Fat4, Or5p1, Gsg1l, Eqtn, 4933402J10Rik, Ano1, Gucy1a1, Or4c123,
Dennd11, Matk, Trpc3, Bpi, Ptpdc1, Il9, Efnb2, Chrd, Or1e17, 4921527H02Rik, Akr1c21, Atp8b1, Ror2, Rer1, Edn2, Gp2, Tcp11x2, Gm17529, Alpk2, Rbfox1, Akap4, Nhlh1, Calcoco1, Fam135b, Spata31h2,
Fam53b, Il33, Nfkb1, Vmn1r85, Cldn18, Ttll13, Rgs13, Cd3g, Thrsp, Siglec1, Bpifb1, Cyp2d34, Pcdha4, Pinlyp, 1700034E13Rik, Ttc29, Atp8b5, Vmn1r53, Zfp781a, Ptprt, Ugt2b34, Or4c107, Nod2, E130119H09Rik, Has2,
Ptpn3, Cacnb4, Arhgap33, Trem2, Cercam, Klra12, Adam10, Trim62, Csn3, Saa3, Creg2, Ppp2ca, Gnb3, Sva, Sesn3, Or2aa1, Mrtfb, Slc2a6, Stk36, Pigm, Plekhj1, Col9a1, Pax7, Or8k25, Polq,
Gsdma2, Kremen1, Tmem217, Cyp2b19, Hecw2, Lhx9, Prkg1, Fgf6, Scrt1, P2ry12, Crabp2, Ncf2, Ccrl2, Ptk2, Psg19, Krt27, Ebf2, Dph3, Rgs18, Krtap5-2, Sdk1, Togaram2, Cga, Crispld2, Adam11,
Opn1mw, Olfml3, Fundc2b, Bin1, Gpr183, Calm1, Gsdma, Zfp521, Lcp2, Or4a2, Chrna3, Mctp1, Onecut1, Or4p23, Zfp36l2, Kcnk4, Sla, Gem, 1700001F09Rik, Apol10b, Hoxa10, Lasp1, Pth, Iqcf5, Pax1,
Bag2, Zfp54, Agtr1a, 1700121L16Rik, Hnrnpc, Mmp12, 4930563E22Rik, Ifngr1, Ccl6, Ftmt, Baiap3, Or5b104, Gm5897, Or5b117, Cables2, Extl3, Crygd, Astl, Mrps7, Akr1c12, Vmn1r78, Prss30, Tnfsf9, 1700022A21Rik, Wfdc5,
Lce1l, Septin14, Ces2c, Babam1, Runx3, A130042O14Rik, Rel, Tex26, Or8k38, Mir124-2hg, Nlrp14, Ncs1, A030012G06Rik, Tsga8, Tulp1, Zbed3, 5330430B06Rik, Irf4, Or9s27, Krt23, Tfap2b, Ackr5, Inava, Dnajc15, Scnn1a,
Elf4, Rab34, Hsph1, C030009O12Rik, Myo5c, Mxra7, Sp140l2, Gm2824, Or10aa1, Btbd3, Rbm43, Mageb1, Kcnu1, Il16, Slc60a1, Dnah9, Hoxc10, Hhip, Oas1b, Arhgef19, Cyp2c23, Gm16223, Dsc1, Arhgap25, Tspan6,
Lmx1b, Hbq1a, Krt15, Hbb-b1, Mecom, Ephx4, Ern2, Syt8, Cnnm4, Slc25a45, Nup50l, Slc22a8, Kcnh1, Irf2, Glb1l, Or13p5, Zfp800, Or7a41, Zfp810, Ulbp1, Rtl8c, F7, Il1r2, St3gal4, Akap5,
1700014D06Rik, Defb6, Ttll11, Hs3st3a1, Amigo3, 4933436I01Rik, Tatdn3, Tlr4, Lgr5, Npm2, 9630010G10Rik, Or7g18, Hoxb3, Ehmt1, Onecut2, Dgkg, Rarres2, Trpm6, Mnx1, Hoxd13, Celsr2, Upk1a, Tcl1b2, Gm19522, Or52h2,
Or6c211, Gjb4, Pilrb1, Klk10, Hivep3, Sncb, Gm4151, Adipoq, Gamt, Maob, Atf7, Galnt15, Paqr8, Tnnt3, 1700013G24Rik, Dnajc9, Bcl2l15, Ifna13, Ttc36, Or51e1, Phyhipl, Or1m1, C030046M01Rik, Klf17, Csf3r,
Or12d13, Plch1, Adamtsl2, Trim32, L3mbtl4, Farp2, Lcn8, Sult5a1, Zfp334, Sag, Cib3, 2410039M03Rik, Ndufv2, Cfap107, Myh11, C2cd2l, Pcdh8, Nkx2-9, Htr1d, Serpina1f, Hoxa6, Asb16, Kif12, Defb13, Kansl1l,
Myo15b, Arhgap6, Clec2l, Foxl2, Ankrd33, Slc25a29, Dlk2, Pfpl, Pde7a, Lhfpl5, Col4a5, Fbxo25, N4bp2l1, Mthfd2l, Slc22a17, C5ar1, A430106A03Rik, Kcnk7, Myl1, Ca5a, 2810428J06Rik, Spink12, Astn2, Bsnd, Sgcg,
Hid1, Apbb1ip, Ifit3b, Cdh20, Gpr20, Apcs, Stxbp5, Or10j3, Klra16, 3110009E18Rik, Tspoap1, 9330159N22Rik, Tbx21, Sec14l3, Ptger4, Cyp4a12b, Lrrc72, Mep1b, Gng10, Socs6, C4bp-ps1, Nscme3l, Fstl5, Ppp1cc, Kng1,
Trim10, Ccdc54, Rhod, Cntnap2, Or4s2b, Gpr171, Neu2, St3gal6, Fancf, Prg4, Mab21l3, Pde6b, Tenm2, Armcx6, Asprv1, Alx4, Abca9, Or52k2, Gusb, 1700008P02Rik, 9930024M15Rik, Nkd1, Pla2g2e, Ly6a, Fcrl1,
Mzb1, Hrh2, Adgrg3, Tmem150a, Ifi44l, Ldhc, Six3, Hp, Ugt3a2, Itih3, Lipn, Ppp2r3a, Ceacam20, Egr2, C630043F03Rik, Tmod4, D430006K04, Tmem260, 1700129C05Rik, D430041D05Rik, Msantd3, Or4c11, Hoxb1, BC017158, Gm3474,
Rab40b, Fam180a, Ficd, Zfp362, Itga7, Hivep1, 9430018C23Rik, Pon2, Clstn2, Or14c41, Bnip5, 1700020A23Rik, Sox10, Vmn1r237, Tcf7, Btg4, Ascl1, Glyctk, Gmip, Adcy10, Col11a2, Akp3, Ceacam18, 2510039O18Rik, Dlg2,
Prr27, Tm9sf1, Entr1, Serpina3k, Prss21, Trmt9b, Defa-rs12, Speer4f1, Ocln, Pax4, Ssmem1, Lipk, Itgb2l, Gprin1, Cngb1, Gm6812, Snhg14, Zfp2, Slc25a18, Sorcs2, Nlrp4e, Bhmt, Trmt5, Lrrn1, Or52u1,
5033423K11Rik, Micall1, Lrrc4, Mogs, Or1b1, Ankrd44, A230072E10Rik, Gas2, Rab43, Ube2n, Ptprb, Card11, 4930550C14Rik, Med18, Aoc3, Artn, 1700012A03Rik, Gm5142, Ngf, Bfsp2, Heph, Kcnmb4os1, Klk1b3, 1600027J07Rik, Atp4a,
Syt12, Rab39b, Ldlr, Krt6a, Ptger2, Scn2b, Ubxn11, Or6c217, Ly6h, Rbm4, Hnmt, Terb1, Ar, Gatad1, Gt(ROSA)26Sor, Or4k52, Gsg1, Serpina4-ps1, Fzd3, Sstr1, Dok5, Ttll7, Tmsb15a, Tpm4, Or4f57,
Zfp788, Ptpn22, Or52i2, Or8j3, Rmdn2, Tmem98, 4930511A02Rik, Ahsa2, Dctpp1, Or8i2, Krt82, Tfeb, Niban3, Cybb, Defb5, Mrln, Or2a5, Cdh16, Epha3, Gm19303, Slfn5, Ctrc, Klhl1, Pigw, 4930474M22Rik,
Gimap1, Ccer1, Sln, Gm9767, D5Ertd579e, Tmprss15, Utp18, Trp73, Rara, Cd72, Arf3, Smoc2, Hoxc8, Rflnb, Il15ra, Il17rd, Or10s1, Phex, Cnr2, Plg, Cxcl1, Ly6f, Spmap1, C1qtnf7, Ms4a8a,
Nmral1, Hhatl, Lum, Bcl2a1b, Sh3tc2, Ankrd23, 9530039L23Rik, Preb, Or2d4, 2310067E19Rik, Cldn14, Homer1, Foxe3, Tmprss11d, 1810009N02Rik, Myh1, Or8k22, Vgll1, Defa31, 5730575I04Rik, Rorc, Zfp354c, Chct1, Gkn1, Ankrd52,
Plscr2, Ang3, Mc4r, Csmd1, Dio2, Vmn1r218, Tmem43, Stap1, Sh3bp2, Magea13, Mlana, Plat, Gm16485, Hmox2, 4933440N22Rik, Ly86, Gm6644, Npb, Lepr, Fkbp9, Hcfc2, 2900006A17Rik, Mcpt2, Ncmap, Lrrc51,
Nkpd1, Ak3, 4930401C15Rik, Napb, Ston1, Chst5, Cpxm2, F12, Rhov, Dlx5, Smtnl1, C030011G24Rik, Serpina3g, Apol7c, Lao1, Isx, 9630033C03Rik, Krtap3-3, Ctse, Or8d23, Kcnj16, Pyurf, Scgb2b20, Spaca7, Kdr,
Edn1, Asgr1, Pyroxd2, Zbtb42, Cd200r3, Or8b12i, C030014L02, Cd93, Ptk7, Cmklr2, Cdhr4, Zfy1, Meox2, Hmga2-ps1, Atp2b2, Megf10, Ror1, C4a, Vmn2r89, Sytl2, Or4p18, Fn3krp, Hunk, Smim45, Rp1,
Plscr3, Dnaaf11, 4631423B10Rik, Pcdhb5, 0610042G04Rik, Zfp467, Brsk2, Crip2, Pafah1b2, Grik1, Morn5, Limd2, Or12d14-ps1, 4833414E09Rik, Pcdhb6, Myo15a, Sema4g, Hivep2, Dennd5b, Klhl6, Med11, Samd9l, Gdap1, Insc, Rxfp1,
Chrm5, Retnla, Gm9914, Eda2r, Zfp410, Tgfbr3, Neurl3, 2600006K01Rik, Rplp1, Spart, Orai2, Scml2, Cntn6, Or4l15, Gbp9, Tslp, Fhl3, Tnnt2, Fbxo16, 1700048O20Rik, Sun5, Edn3, Gfi1, Brinp1, Inmt,
Tril, Il4, Nkain2, Krtap2-4, Dock8, Pcdh10, Nek5, Fcer1a, Ankrd55, Or6z7, Ncf4, Mapk4, Letm2, Rcsd1, Fezf1, Cfap184, Cyp2a4, Cacng1, Or1n1, Naip2, Hgf, Myo9a, Acsl4, Mcf2, Thbs4,
Zscan29, Or4c12b, Zcchc12, Fxyd1, Usp26, Sla2, Jund, Mtarc1, Abi3bp, Ajuba, Or4c3d, Nphp3, Extl1, Yaf2, Psg27, Mrc1, Or4c122, Slc6a12, Tfpi2, Prss42, Glrb, Gdf9, Hoxd9, 6530406A20Rik, Pcdhb14,
Trim30a, Tigd5, Hoxd4, Or7g21, Tmem132d, Nr3c1, Strc, Fer1l4, 1700088E04Rik, Pcsk2, Vstm5, Gm5111, Prodh2, Slc6a17, Lrfn3, Ifi207, Hrct1, Adora1, Cacng8, Akap6, 1700049L16Rik, 4932429P19Rik, Ifit1bl1, Il1a, Slc37a2,
Mbnl3, Usp17la, Tnni1, Cimip1, F830010H11Rik, 2210409D07Rik, Abcc3, Kremen2, Art2b, Or4k45, Paip1, Mapkapk3, Glyat, Tnxb, Cdh8, Or10g7, Kctd12b, Or5h22, Hyou1, Esam, Alx3, Lyzl4, Defb41, 4930452L12Rik, Amh,
Vmn1r21, Arhgef37, Gm11346, Hspb6, Acot6, 2900064F13Rik, Gsta1, Ear10, Suox, Or5v1b, 4933427D14Rik, Pabpc6, Slc41a2, Abcg5, Cyp2b9, Or5ac25, Ocstamp, Kif7, Or1n2, Allc, Hoxc13, Or8g24, P2rx5, Sh3rf2, Kdf1,
Lysmd2, Gm8630, 4930407I10Rik, Or12e1, 5330431K02Rik, Or4c116, Zc3h3, C4b, Jhy, Grm2, F5, Cyp20a1, Or51a8, Sult1c2, Fcgr1, Acan, Apaf1, Galnt16, Itprid1, Arl8b, 4833422M21Rik, Gprc6a, Cd36, Spinkl, 9530036O11Rik,
Dcaf6, Rasl11a, Gabpb2, Amy2a5, Zfpm2, Or8b53, Nrip2, 5430440P10Rik, Fndc9, Kcnq4, Chrm4, Cyp4a10, Aoc1, Or6c202, Or8b48, C1qa, Omd, Cacnb2, Abcb5, 4930447A16Rik, Or52e8b, Ctss, Hormad1, Tnfaip8, Dach2,
Iglc3, Gfra2, H2-M10.5, Rnf32, Stk32a, D030074K08Rik, Pgap1, Tmem86b, 8030498B09Rik, Ott, 1810019N24Rik, Ly6g5c, Tbx20, 4930518J21Rik, Prss29, AW552889, Or1e33, Mdh1b, Vwc2l, Smpdl3a, Or1r1, Msantd5f1, Slc8a1, 9330184L24Rik, Krtap15-1,
Smad3, Chrng, Rnls, Chia1, Cryga, Or8g54, Surf4, Vmp1, Frmpd3, Foxp3, Csdc2, Mup4, E330013P04Rik, 9530059O14Rik, Tmem35a, Chgb, 1700003G18Rik, Creb5, Epb41l3, Spata2l, Slc36a4, Oas3, Aqp7, Stx1a, Bmp10,
Nlrp4c, Slc45a1, Klrk1, Dhdh, Btbd16, Mycs, 4930581F22Rik, Dll3, Dvl3, Fbxl21, C1qtnf3, Gm16499, Bhlhe41, Myocd, Hcls1

Genes that go down (599):
1700001L05Rik, 1700030K09Rik, 2210016L21Rik, 2310043M15Rik, 2410006F04Rik, 2610005L07Rik, 2700099C18Rik, 7030407O06Rik, A730063M14Rik, Aars2, Abcc1, Abce1, Abhd6, Acaa1a, Acads, Acap1, Acap2, Acbd3, Accsl, Acin1, Acot9, Acsbg3, Acsl1, Actr3b, Adam19,
Adamts9, Adipor2, Adsl, Afdn, Ago2, Agtpbp1, Aifm1, Aifm2, Alg11, Alkbh3, Amhr2, Ammecr1, Anapc7, Ankrd11, Ankrd26, Ap3s2, Arfgef2, Arhgap10, Arhgap5, Arid4a, Arih2, Arpc1b, Arrdc2, Asap2, Aspm,
Ass1, Atad2b, Atf7ip2, Atm, Atp6v1a, Atxn7l3, AU022252, Bach1, Baiap2, Baz1b, Baz2a, Baz2b, Bcas3, Bclaf1, Bdp1, Bicd2, Bicral, Blm, Blvra, Bod1l, Bptf, Brd3, Brd4, Brpf1, Brwd1,
Btaf1, Bzw2, Cadm4, Calcoco2, Cars1, Cars2, Cbfa2t2, Cbx1, Ccdc14, Ccdc174, Ccdc186, Ccdc25, Ccdc77, Ccdc85a, Ccpg1, Ccs, Cd99l2, Cdc25a, Cdc37l1, Cdc5l, Cdca8, Cdk5rap2, Cdk6, Cdyl2, Cebpz,
Cemip2, Cenatac, Cenph, Cep43, Chaf1a, Chd1, Chd1l, Chd2, Chd8, Chmp4c, Chn1, Chrna9, Cit, Ckap5, Ckb, Clip4, Clock, Cmip, Cnot12, Cobl, Coq9, Cpeb1, Crebl2, Crybg2, Csad,
Csnk1e, Ctdspl2, Ctnnbl1, Cul5, Cwc27, Cyb5r3, Dcaf1, Dclre1c, Ddx23, Ddx24, Ddx43, Ddx46, Ddx6, Dgke, Dhfr, Dhx29, Diaph2, Diaph3, Dicer1, Dlgap4, Dmac2l, Dnajc2, Dnajc21, Dnmt3l, Dppa5a,
Dpysl3, Dpysl4, Dpysl5, E130202H07Rik, Echs1, Edf1, Eea1, Eif3a, Eif3c, Eif4ebp2, Eif4ebp3, Eif4g1, Eif5b, Elavl3, Emc2, Enah, Engase, Ep400, Epb41l5, Epha4, Epn2, Eprs1, Eri3, Esf1, Esrrb,
Esyt3, Exoc4, Faap24, Fam178b, Fam193a, Fam204a, Fancm, Fbrsl1, Fbxo15, Fbxo5, Fcho1, Fermt2, Fgfr1op2, Fhip2a, Fhod3, Fkbp5, Fmr1, Fnbp1, Frg1, Frmd5, Fzd5, Galnt2, Galnt6, Gas2l3, Gatd3a,
Gbf1, Ghdc, Gigyf2, Gja4, Gjb3, Glg1, Gm10336, Gm5589, Gm9182, Gnb4, Gnl3, Golgb1, Gon4l, Gpatch1, Gpatch8, Gpd1l, Gpd2, Grem1, Grip1, Grtp1, Gsta3, Gtpbp4, Gtsf1, H1f3, H2ac4,
H4c1, H4c14, H4c16, H4c4, H4c6, Haus7, Hccs, Hcfc1, Hectd1, Helb, Hells, Hemk2, Hexd, Hmg20b, Hnrnpa0, Hook1, Hsd17b12, Hsd17b7, Hspa9, Hspb1, Htatsf1, Ide, Ift74, Igf2bp3, Igfbp7,
Ikzf5, Il4i1, Ilrun, Ing4, Ino80, Ints2, Iqgap1, Irak1, Ireb2, Itgae, Itgb7, Jmjd7, Kat6b, Kbtbd8, Kdm3a, Kdm5a, Kdm5b, Kdm7a, Keap1, Kif20b, Kif4, Kif5b, Kifap3, Klf3, Klf4,
Klf5, Klhl28, Kmt2c, Kmt2e, Kmt5a, Kmt5b, Knl1, Laptm5, Larp4b, Larp7, Lars2, Las1l, Lgals8, Lima1, Lmnb1, Lonp1, Lrba, Lrpprc, Lrrc2, Lrrc20, Ltn1, Luzp1, Ly6g6d, Mageb16, Malat1,
Man1a2, Manba, Map3k14, Mapk6, Mapt, Mcm9, Med13l, Med15, Med22, Med30, Mettl1, Mga, Micu2, Mideas, Miga1, Mindy1, Mis18bp1, Mki67, Mllt10, Mmgt2, Mms19, Mnt, Mob3a, Morc1, Morc3,
Mphosph10, Mras, Mrpl27, Mrpl35, Mrps5, Mtf2, Mtif2, Mtrfr, Mybl2, Myg1, Mylpf, Myo10, Myo1d, Myo7a, Mysm1, N4bp2l2, Napepld, Ncoa1, Ncoa6, Ncor1, Ndor1, Ndufa1, Ndufa10, Nedd4, Nek7,
Nek8, Nemf, Nf1, Nf2, Nfatc2ip, Nfkbil1, Niban1, Nit2, Nkapd1, Nkx6-3, Nol8, Nop14, Nop53, Nos1, Npepps, Nr2c2ap, Nr5a2, Nsf, Nsrp1, Nsun6, Nudt16, Numa1, Nup153, Nvl, Odr4,
Ogdhl, Optn, Osbpl1a, Pabpc1, Pabpc2, Pak2, Pals1, Pccb, Pcm1, Pcolce2, Pds5a, Pdzd11, Pfdn1, Phf20, Phip, Pias1, Pias4, Pmel, Pno1, Poc1a, Polr1g, Polr3f, Ppargc1b, Ppig, Ppip5k1,
Ppp1r14d, Ppp2r5e, Ppp6r2, Prdm16, Prdm2, Prpf40a, Prune1, Psmd1, Psmd4, Psme4, Ptpn11, Ptprf, Pura, Qtrt1, Rad18, Rad23a, Ralbp1, Rbbp4, Rbm27, Rbm28, Rdx, Rest, Rev3l, Rexo1, Rfc1,
Rif1, Rigi, Riok1, Rmdn3, Rmnd5b, Rn18s, Rnf125, Rnf138, Rnf17, Rnf6, Rock1, Rpl13, Rpp40, Rprd1b, Rrbp1, Rrp1, Rsf1, Samd1, Sap25, Sbno1, Scaf11, Scaper, Scyl2, Sdcbp2, Sdccag8,
Sec14l2, Secisbp2, Septin1, Serpina3m, Setd5, Sfxn2, Sh3gl2, Shisa8, Slc26a2, Slc4a1ap, Slc52a3, Slc6a6, Slc9b1, Slk, Slmap, Sltm, Slx1b, Smarca4, Smarca5-ps, Smarcc1, Smc2, Smc4, Smc5, Smg6, Snap29,
Snora3, Snrnp70, Snx30, Sod2, Sox2, Spag5, Spata31d1a, Sptan1, Srebf2, Srp54a, Stat2, Stk4, Suz12, Swi5, Syf2, Tab2, Taf1, Taf3, Tasor, Tatdn2, Tbc1d16, Tbx3, Tcl1, Tcof1, Tctn3,
Tead4, Tenm4, Tep1, Tet1, Tet2, Tex14, Tex19.1, Tfcp2l1, Tgoln1, Tgs1, Timeless, Tipin, Tjp2, Tln2, Tm7sf3, Tmem161b, Tmem175, Tmem40, Tmem87b, Tnpo2, Tnrc18, Togaram1, Top2a, Topors, Tpr,
Tpx2, Trap1a, Trim37, Triml1, Trp53-ps, Tsc22d4, Ttc39b, Ttf1, Tubgcp6, Tut7, Twf1, Twsg1, U2af1, U2surp, Uba1, Ube2o, Ubn1, Ubr4, Usp31, Usp34, Usp36, Usp38, Usp45, Usp46, Usp48,
Utp14a, Utrn, Vamp2, Vapb, Vps35, Wapl, Wasf2, Washc4, Wasl, Wdfy3, Wdr45, Whamm, Wnk1, Wwc1, Wwp1, Xrcc5, Ythdc2, Zbtb43, Zbtb7a, Zc3h11a, Zc3h13, Zc3h8, Zcwpw1, Zdbf2, Zfp1006,
Zfp106, Zfp120, Zfp148, Zfp217, Zfp292, Zfp383, Zfp42, Zfp462, Zfp507, Zfp518a, Zfp551, Zfp599, Zfp607a, Zfp640, Zfp668, Zfp68, Zfp689, Zfp704, Zfp955b, Zfp97, Zgrf1, Zkscan5, Zranb2, Zswim6

Experiment: linc1470 experiment 119
